# Wd Lactobacillus Gasseri Johnsonii GSE136033 1

Organism: Mus musculus
Source: Enrichr library RNAseq Automatic GEO Signatures Mouse
Set type: genes differentially expressed between conditions of a GEO RNA-seq study

Up-regulated or higher (250):
Lect2, Me1, Tmem198b, Fah, Hmgcs2, Cyp2a12, Saa4, Slc26a1, Bbox1, Cyp2c38, Serpina12, Kmo, Hal, Serpina1b, Nat8f2, Klkb1, Cyp2j5, Ca5a, Upb1, Glul, Asl, Proc, Cfhr4, Fgf1, Serpina7,
Abcb4, Rgn, Cyp8b1, Fam47e, Arg1, Etnppl, Ca3, Agpat3, Etnk2, Amy1, Sec14l2, Ttr, Tedc2, Prodh2, Clec4f, Cyp7a1, Mup1, Gckr, Slc13a3, F5, Gsta3, Serpinf1, Dbt, F7, Asgr1,
Hp, Slc1a2, Xylb, Serpinc1, Qprt, Prkd3, Errfi1, Acsm5, Igf1, Elovl2, Adh5, Sardh, Mat1a, Nat8f1, Cpn2, Dnase2b, Ugt2b1, Cebpa, Itih4, Ndrg2, Serpina10, Pcx, Stard10, Ces3b, Bnip3,
Rnase4, Apex2, Keg1, Aass, Gm4952, Elovl3, Tomm40l, Hsd11b1, Onecut2, Lrrc61, Rtp3, Slc7a2, Bhmt2, Serpina1a, Cyp1a2, Rora, Prox1, Nudt7, Slc22a30, Plin2, Cbs, Myo1b, Ahsg, Ugt2b5, Uroc1,
Dhdh, Cyp4a12b, Fbxo21, Cisd1, Fdx1, Pbld2, Acsl1, Dpys, Ambp, Shmt2, Col18a1, Gpr146, Apoa5, Fam25a, Apoc3, Agt, Proz, Masp2, Rdx, Cdo1, Aldh1l1, Azgp1, Haao, Lrg1, Lcat,
C3, Aox3, Otc, Rbp4, Acsm1, Mup10, Prdx6, Hgfac, Kng1, Cp, Slc16a2, C1ra, Serpina3k, F12, Tdo2, Apoe, Inhbe, Mug1, Amdhd1, Aldh2, Slco1a1, Pzp2, Egfr, Mup-ps17, Kyat3,
Aldh7a1, Fads1, Dmgdh, Shmt1, F13b, Slc27a2, Gpt2, Abcb11, Lbp, Hoga1, Gcgr, Gjb2, Lpin1, Hao1, Baat, Adra1b, Slc60a2a, Ahcy, Igfbp4, Ftcd, Slc38a4, Trf, Nox4, Mup3, Cdh2,
Blvrb, Fads6, Mug2, Timd2, Slc22a7, Gm20708, 1600014C10Rik, Cfhr2, Slco1b2, Gcdh, C8a, Afm, Ido2, Mup11, Mcm10, Tlcd4, C8b, Retsat, Slc38a3, Ugt2b36, Acaa1b, F10, Iigp1, Cyp2d40, Glyat,
Ttpa, Gabarapl1, Paqr9, Apof, Angptl3, Hc, Iigp1c, Dlec1, Scp2, Cat, Glo1, Serpina3m, Mtarc1, Slc17a2, Mup14, Acadsb, Pglyrp2, Cpb2, Lipc, Acad8, Abca6, Serpind1, Gc, Fgb, Hpd,
Cabyr, Paox, Slc17a3, Gcat, C4bp, Slc25a13, Itih1, F9, Apon, C1rl, Itih3, H6pd, Osbpl1a, Creg1, Akr1c6, Nemp1, C9, Cyp2d10, Cyp7b1, Gstz1, Pank1, Psen2, Uox, Nit2, Ldhd

Down-regulated or lower (250):
2200002D01Rik, Abhd11, Acss1, Acta2, Actb, Add3, Agap1, Ago2, Ankrd13a, Arf6, Arhgef28, Arpc1b, Atp10b, Atp1b1, Atp2b1, Atp6v0a2, Auts2, B4galt4, BC030870, Bcas1, Bcl11b, Bcl2l15, Bmp3, Cacna1c, Cacna1h,
Calm1, Calml4, Camk2d, Castor2, Casz1, Ccl25, Ccl6, Ccnd2, Cd24a, Cd2ap, Cdc25a, Cdk5r2, Cdkn2b, Cds1, Cdx2, Cenpe, Cftr, Clca1, Cldn15, Clec2h, Clmp, Clstn1, Col23a1, Col6a4, Cst6,
Ctbp2, Cyrib, Degs2, Des, Dgkd, Dnah14, Eeig2, Egfl8, Ehbp1l1, Ehd4, Ehf, Elapor1, Elovl7, Epcam, Epha4, Ephb2, Eps8l3, Erbb2, Esrp1, Etl4, Ezr, Fabp6, Fam177a, Fam3d, Fblim1,
Fermt1, Flrt3, Foxm1, Fryl, Fxyd3, Galnt1, Galnt12, Galnt6, Gata5, Gipc2, Gls, Gm1123, Gna11, Gnb1, Gng12, Golm1, Gp1bb, Greb1, Grem1, H2-T3, Hepacam2, Hkdc1, Hs3st1, Ier5, Igf2bp2,
Iqgap1, Isx, Itga6, Itpr3, Jarid2, Jchain, Jpt1, Kbtbd11, Kitl, Klhl23, Knstrn, Krt19, Krt7, Krt8, L1cam, Lad1, Ldb3, Leng9, Lgals3, Lgals4, Limk2, Liph, Lnx1, Lpar1, Lrrc31,
Lypd8, Maf, Malrd1, Maoa, Map3k9, Map4k4, Mcf2l, Mep1a, Mfsd6, Mgat4a, Mgat4c, Mgst2, Misp, Ms4a8a, Muc2, Myl12b, Mylk, Myo1h, Myo5b, Naip3, Naip6, Neurod1, Nkx2-3, Nme7, Nrip1,
Osbpl6, Oxct1, Panx1, Paqr4, Paqr5, Parm1, Pbxip1, Pcdh19, Pde5a, Pdlim1, Pdlim3, Pfkp, Pgap4, Pgap6, Pigh, Pitpna, Pitx2, Pak1, Plch2, Plekha2, Plk1, Pln, Pmepa1, Pof1b, Ppfia3,
Mbp, Prkca, Prkg2, Prr15l, Ptgfrn, Pycard, Rapgefl1, Rbm24, Rfk, Rgs2, RP23-389K5.5, S100a6, Scg2, Scin, Scml4, Sema3b, Sema5a, Serpinb1a, Sestd1, Sgo2a, Sh3gl2, Sh3rf2, Slc1a1, Slc22a21, Slc25a24,
Slc25a4, Slc26a2, Slc7a1, Slco3a1, Sorl1, Sort1, Sox4, Specc1, Sprr2a2, Sptbn1, Sri, Srsf3, Stmn2, Stx3, Tax1bp3, Tbl3, Tceal9, Tedc1, Tes, Tjp2, Tmem150b, Tmem45b, Tmem54, Tmod3, Tmprss4,
Tnfrsf11a, Tnik, Tox3, Tpd52, Tpm1, Tpx2, Trim16, Trim2, Trpm4, Trpm5, Tspan1, Tspan13, Tspan8, Tubal3, Tyms, Ulk4, Vdac2, Vdr, Wipf2, Wls, Wnt3, Xab2, Ywhaz, Zfp827, Zzef1

Study: GSE136033
